# Bosentan (hydrate)_Hs 766T

Organism: Homo sapiens
Source: Harmonizome dataset Tahoe Therapeutics Tahoe 100M Perturbation Atlas
Set type: drug perturbation
Association: gene-drug perturbation associations by differential expression of gene following drug perturbation
Measurement: gene expression by RNA-seq

Bosentan (hydrate) perturbation in Hs 766T cell line (Tahoe Therapeutics)

Increased expression (100):
TRIO, MEF2A, HSPA5, NPM1, OGA, CANX, ITCH, KDM6A, SQLE, RBM39, MTSS1, HSP90AB1, ESYT2, HSP90B1, KDM3A, SUCO, RAI14, NAV2, HERC3, ADAMTS16, CDC73, GRB10, SPAG9, RICTOR, FHIP1A,
DYRK1A, DLG1, ABTB2, ARFGEF2, FNIP1, NAMPT, BZW1, GNAI3, KRT6A, SLMAP, PTPRJ, PRELID2, HNRNPU, ZFC3H1, ANXA1, KMT2C, HELZ, MARCHF6, NRIP1, GOLGA4, SLC5A3, COG6, TFG, TRA2A, PPP1R15B,
PTK2, UBR5, CALM2, TMEM39A, PSD3, BIRC2, KDM1A, BTAF1, PICALM, FAR1, LAMC1, FAM13A, NUP58, PDK3, NCKAP1, PPP1R15A, NAP1L1, ATP13A3, QKI, EEF1A1, SQSTM1, SEC63, SLC35F3, PDIA3, MBOAT2,
EGLN1, PHLDB2, YWHAQ, SKIC3, CYLD, ZMYM2, USP9X, TMEM65, OGT, ARHGAP12, USP3, TMF1, RNF145, AKAP13, KIAA1217, TAF1D, HNRNPR, SAR1A, SMG7, ABI3BP, LRRFIP2, SENP6, DIDO1, ELL2, YME1L1

Decreased expression (100):
GAPDH, NDRG1, MT2A, TMSB10, CD55, B2M, IFITM3, POTEF, IFITM1, RPS6, HLA-B, IGF2, S100A10, LOC112694756, RPS21, RPLP2, CD44, RPS19, GNAS, RPLP1, CYB5R3, PPDPF, BCL2L1, ITGA2, PLAT,
PKM, OSMR, CLU, RPL8, RPS13, RPL11, TGM2, SH3BGRL3, IGFBP4, IFI6, FTL, ACTN4, LDHA, RPS8, ITGA3, SLCO4A1, YWHAB, FOXP1, LAMA5, ID1, ENO1, RPS23, FTH1, CMIP, TPT1,
RPL35A, MARCKS, RPL32, RPL37, HSPG2, LRRFIP1, WASF2, S100A9, S100A6, S100A11, ITGB4, RPL12, LMNA, EPHA2, RPL36, ITGA6, TOP2A, CNRIP1, MDK, RPL19, YBX3, EGR1, RPL7A, TNS4, S100A2,
ZNFX1, MBNL1, CD99, ACTG1, MT1X, SULF2, RPS29, H1-0, IFI27, RPL30, MRPS6, PFN1, RPS15, RPL28, MYOF, FLNB, GUK1, TXNIP, RPL35, ZMYND8, RPL9, TINAGL1, RPS27, CST3, FOSL1
